Organism: Mus musculus (genes given as human orthologs)
Source: Harmonizome dataset RummaGEO Gene Perturbation Signatures
Set type: gene perturbation
Association: gene-gene perturbation associations by differential expression of genes across RNA-seq samples from NCBI GEO
Measurement: gene expression by RNA-seq

Increased expression (1217):
AACS AADAC AADACL3 ABAT ABCA12 ABCC4 ABCC5 ABCC8 ABCG1 ABHD16B ABL2 ABLIM1 ACE2 ACHE ACP3 ACP5 ACSBG1 ACSL4 ACTA2 ACTG2 ADAM10 ADAM8 ADAMTS1 ADAMTS14 ADAMTS18
ADAMTS20 ADAMTS9 ADAP1 ADARB2 ADCY1 ADCY2 ADGRA3 ADGRB1 ADGRB2 ADGRE5 ADGRF4 ADGRG6 ADGRL1 ADH1C ADH7 ADRA1D ADRA2A AEBP1 AFAP1L1 AFAP1L2 AGPAT4 AGPS AGTRAP AGXT2 AHNAK2
AIF1L AIFM2 AK1 AKR1B1 ALAS2 ALCAM ALDH1L1 ALDH3A1 ALDH4A1 ALK ALKAL2 ALOX12 ALOX5AP ALPK1 AMER2 AMPD3 ANGPTL2 ANKRD44 ANLN ANO9 ANTXR1 ANXA3 AOPEP AOX1 APC
APOBEC1 APOE APOF AQP3 AQP5 AREG ARFGEF3 ARG2 ARHGAP11A ARHGAP20 ARHGAP24 ARHGAP40 ARHGDIB ARHGEF39 ARID5B ARL4C ARL6 ARNT2 ART3 ASIP ASPM ASPRV1 ASS1 ATG9B ATP10A
ATP13A3 ATP2A2 ATP2A3 ATP2B4 ATP2C2 ATP5ME ATP6V0A4 ATP6V0E2 ATP6V1C2 ATP8B1 AUNIP AURKA AVPI1 AXL B2M B3GNT2 B3GNT7 B4GALT2 BCAR3 BCL11B BCL2L14 BCL6 BCO2 BDKRB2 BEAN1
BGN BICDL1 BIRC5 BLNK BMP1 BMP15 BMP7 BMP8B BMPR1B BMX BOK BRINP1 BST1 BST2 BTBD3 BUB1 BUB1B C15orf62 C16orf89 C1QTNF6 C4orf54 C5 C5orf46 CA12 CACNA1G
CACNA2D1 CACNG4 CAD CALCA CALD1 CALML3 CAMK1D CAMKV CAP2 CAPN5 CAPN6 CAPN8 CAPNS2 CAPSL CARD11 CASP14 CASQ2 CASTOR2 CAV1 CAVIN1 CBS CCBE1 CCDC170 CCDC33 CCDC68
CCDC92 CCL2 CCL20 CCNA2 CCNB1 CCNB2 CCND2 CCNE1 CCNF CD109 CD164 CD164L2 CD200 CD24 CD320 CDC20 CDC25B CDC25C CDCA3 CDCA5 CDCA8 CDH11 CDH15 CDH17 CDH18
CDH2 CDH3 CDH6 CDK1 CDK18 CDK19 CDKN2B CDKN2C CDKN3 CDO1 CELA1 CELF4 CELSR1 CEMIP CENPA CENPE CENPF CENPL CEP55 CEP85 CEP85L CERK CERS3 CERS6 CFAP206
CHAC1 CHAD CHGB CHST11 CHST15 CHST5 CHSY1 CHSY3 CIT CITED1 CKAP2L CLCA1 CLCA2 CLDN10 CLDN6 CLEC11A CLIC4 CLIP4 CLMB CLSTN3 CLXN CNN2 CNN3 CNTFR CNTN1
CNTN2 CNTNAP2 COL14A1 COL17A1 COL18A1 COL1A2 COL2A1 COL4A1 COL4A2 COL5A1 COL5A2 COL6A1 COL6A2 COL6A3 COL7A1 COL8A1 CORO1C COXFA4 COXFA4L3 CPEB1 CPNE8 CPXM2 CRB1 CRIP3 CRLF1
CRTAC1 CRYBA4 CRYM CST6 CTHRC1 CTNNAL1 CTSE CTXN1 CWH43 CXCL12 CXCL14 CXCL9 CYFIP2 CYP17A1 CYP26A1 CYP27A1 CYP2S1 CYP4B1 CYP4F22 DAP DAPL1 DBN1 DCDC2 DCHS1 DCHS2
DCLK3 DCN DDIT4L DDX28 DENND2C DEPDC1 DGAT2 DGKH DGKI DHCR24 DIPK1A DKK3 DLG4 DMBT1 DNAI1 DNAJC10 DNAJC12 DNPEP DOCK11 DOCK2 DOCK5 DPEP2 DPEP3 DPYSL5 DRAM1
DSC1 DSC2 DSC3 DSCAM DSCAML1 DSG3 DSPP DST DTX4 DUOXA2 DUS2 DUSP10 DUSP4 DYSF DZIP1 DZIP1L E2F2 E2F8 ECE1 ECM1 ECRG4 ECT2 EDARADD EFHB EFNA3
EGFL6 EGFLAM ELAPOR2 ELOVL4 EML1 ENG ENHO ENOX1 ENPP2 ENTPD3 ENTPD7 ENTREP1 EPB41L3 EPDR1 EPGN EPS8 EREG ERGIC1 ERICH3 ESCO2 ESPL1 ESR1 ESRRB ETV1 ETV3L
ETV4 EYA1 FAAH FADS6 FAM114A1 FAM161A FAM167A FAM171B FAM180A FAM20B FAM219A FAM25A FAM3B FAM43A FAM91A1 FBLN1 FBLN2 FBLN5 FBLN7 FBP1 FDPS FFAR4 FGB FGD2 FGF1
FGF13 FGFBP1 FGFR2 FGG FILIP1L FLRT2 FMNL1 FMO1 FMO2 FMO3 FMO4 FN1 FOLR2 FOXA1 FOXQ1 FRAS1 FREM2 FRMD4B FRZB FSCN1 FST FSTL1 FSTL4 FUCA1 FUT2
FXYD2 FYN FZD10 G3BP2 G6PD GADD45A GADD45G GAL3ST4 GALE GALNT6 GALNT9 GATA2 GATM GCLC GCNT2 GCNT4 GFPT1 GFPT2 GFRA1 GGA2 GGCT GGT1 GGTA1 GIPC2 GJA1
GJA3 GJA4 GJB3 GJB4 GLDC GLI1 GLIS1 GLT1D1 GLTP GNAI1 GNG12 GNG2 GNPNAT1 GOLGA7B GOLM1 GP2 GPA33 GPAT2 GPC1 GPC2 GPC3 GPR153 GPR155 GPR156 GPR161
GPR173 GPR27 GPR39 GPR87 GPRIN2 GPRIN3 GPSM2 GPSM3 GPX3 GPX7 GRB14 GRHL3 GRIA4 GRM8 GSDMD GSN GSR GSS GYPC H1-0 H1-2 H2AC4 H3C1 H3C13 HAMP
HAS1 HAS2 HCK HCN4 HCRTR1 HDAC1 HDX HELZ2 HGF HIF1A HIP1 HIPK2 HK2 HMCN1 HMGCS2 HMGN2 HMMR HOPX HP HPSE HS3ST6 HS6ST2 HSD17B4 HSD3B7 HSPB8
HTR4 HTRA1 HTRA3 HVCN1 ID3 ID4 IDH1 IDO1 IFI27L2 IGF2 IGF2BP2 IGFBP1 IGFBP2 IGFBP3 IGFBP7 IGSF10 IGSF9 IKBKE IL13RA1 IL17B IL18 IL18R1 IL19 IL24 IL33
IL33R IL36G INA INAVA INCENP INF2 INHBA INPP4B INPPL1 INSC INSYN1 IQGAP3 IRX4 ISG15 ISG20 ISLR ITGA5 ITGAM ITIH2 ITM2C IVL JAG1 JAG2 JPH2 KASH5
KCNAB2 KCNC4 KCND3 KCNE2 KCNF1 KCNH1 KCNH2 KCNIP3 KCNJ11 KCNK16 KCNMA1 KCNMB2 KCNMB4 KCP KCTD8 KDELR3 KHSRP KIAA0040 KIAA1549 KIAA1755 KIF11 KIF1A KIF20A KIF22 KIF23
KIF26A KIF26B KIF2C KIF4A KIF5C KLF3 KLHL29 KLK10 KLK7 KLK8 KNL1 KRT14 KRT15 KRT16 KRT17 KRT36 KRT5 KRT6A KRT6B KRT7 KRT73 KRTDAP KYNU LAMC1 LAMC2
LASP1 LCA5 LDAF1 LEPR LFNG LGALS1 LGALS3BP LGALS9 LGI2 LGR5 LHFPL1 LIFR LIMCH1 LIMK1 LMO1 LMO7 LMTK3 LMX1B LOXL3 LOXL4 LPAR3 LPAR5 LPCAT3 LPCAT4 LPIN2
LRATD1 LRP1 LRR1 LRRC8B LRRC8C LRRK1 LRTM2 LTB4R LTBP4 LVRN LY6D LY6G6C LYPD6B MAB21L4 MACROH2A2 MAD2L1 MAF MAK MAMDC2 MAN1A1 MAN1C1 MANBA MAP1B MAPRE2 MARCKS
MARK1 MATN2 MEDAG MEGF10 MEGF9 MEIS1 MELK MEST MFN2 MFSD2A MGAT3 MGAT5 MGP MICAL2 MID1IP1 MKI67 MLEC MLKL MMP13 MMP14 MMP16 MMP2 MMP9 MOGAT2 MOXD1
MPP2 MRAS MREG MSI1 MSX2 MTCL3 MTHFD2 MTMR11 MTMR6 MTMR7 MTSS1 MUC13 MUC19 MVB12B MXRA8 MYADM MYB MYCL MYEF2 MYH15 MYH7 MYLK NALCN NAV1 NCAPG
NCAPH NCK2 NCKAP1 NCKAP5 NCMAP NDRG2 NDUFA1 NDUFA7 NDUFC1 NDUFS5 NEBL NEK2 NEK7 NET1 NFIL3 NGF NID1 NIPAL1 NKD1 NKD2 NLRC5 NLRP10 NMNAT2 NMU NOL3
NOSTRIN NOTUM NPHS2 NPNT NRG4 NRXN3 NT5E NUDT17 NUF2 NUPR1 NUSAP1 NXPE4 NYAP1 OAS3 OAT ODAPH ODC1 OLFM1 OLFM4 OLFML2A OLFML2B OLFML3 OLR1 OPLAH OSTN
OTULINL OXCT1 P2RY1 PADI2 PADI3 PADI4 PAFAH2 PAGR1 PAK6 PALMD PAPPA PAQR5 PARP12 PARP3 PBK PCDH7 PCDH8 PCDHA10 PCDHA12 PCDHA6 PCDHAC2 PCDHGC3 PCLAF PCOLCE2 PCP4
PCSK1 PCSK6 PDE1C PDGFRL PDLIM2 PDLIM4 PDPN PEDS1 PENK PERP PFKFB4 PGAM1 PGLYRP4 PGM1 PGR PHGDH PHYH PHYHIP PIANP PIEZO2 PIF1 PIGS PINLYP PIR PITPNM2
PIWIL2 PKM PLA2G2F PLA2G7 PLAC8 PLAT PLBD1 PLCB4 PLCH2 PLEC PLEKHB2 PLEKHG3 PLEKHH1 PLK1 PLLP PLOD1 PLRG1 PLS1 PLXNA2 PMAIP1 PODXL POF1B POMGNT1 PON2 PON3
POSTN POU2AF1 POU2AF3 POU2F3 POU6F1 PPA1 PPIC PPP1R3B PPP2R2B PPP2R5B PRAF2 PRAG1 PRC1 PRDM1 PRDX5 PREX1 PRKAR1B PRKAR2B PRKCE PRLR PRMT2IP PRNP PROC PROM1 PROM2
PRR9 PRRX1 PRSS12 PRSS23 PSAPL1 PSCA PSD4 PSMB8 PSMB9 PSME2 PSTPIP1 PTCH2 PTGER3 PTGFRN PTGR1 PTGS1 PTGS2 PTHLH PTN PTPN1 PTPN13 PWWP3B PYGO1 QSOX1 R3HDML
RAB27B RAB31 RAB44 RACGAP1 RALGPS2 RARB RASGRF1 RBM20 RBM24 RBMS3 RBP1 RBP4 RCAN1 RCAN3 RCN3 REC8 REEP6 RELL1 RELN REV3L RGL1 RGS12 RGS2 RHOC RIMKLA
RIMS2 RIN3 RMND5A RNASE1 RNASE4 RNF150 RNF223 RNF224 ROBO1 ROBO2 ROR2 RPTN RRM2 RSAD2 RSPH4A RTKN2 RTP4 RUNDC3A RUNX3 S100A11 S100A14 S100A6 S1PR3 SACK1E SAMD14
SAMD5 SCAMP5 SCARA3 SCARB2 SCEL SCN1B SCN5A SCRG1 SCUBE3 SDC1 SDK1 SDK2 SEL1L3 SEMA3B SEMA3D SEMA3F SEMA4F SEMA7A SEPTIN10 SERINC2 SERPINB10 SERPINB11 SERPINB2 SERPINE1 SERPINE2
SETD7 SFRP1 SGCB SGMS1 SGMS2 SGO1 SGO2 SGSM1 SH3RF3 SH3TC1 SH3TC2 SHBG SHC2 SHCBP1 SHFL SIPA1L1 SKP2 SLC10A5 SLC12A2 SLC12A4 SLC13A3 SLC14A1 SLC16A13 SLC16A5 SLC17A9
SLC18A1 SLC24A3 SLC25A35 SLC25A39 SLC26A1 SLC27A6 SLC2A10 SLC2A13 SLC35D3 SLC35F3 SLC35F6 SLC36A4 SLC38A1 SLC38A4 SLC44A2 SLC44A4 SLC4A5 SLC52A3 SLC5A5 SLC5A6 SLC6A6 SLC6A7 SLC7A2 SLC7A8 SLC9A9
SLC9D1 SLCO2A1 SLIT2 SLPI SMIM3 SMIM31 SNAI2 SOAT1 SOBP SORCS2 SORT1 SOSTDC1 SOX11 SOX15 SP100 SPARC SPC25 SPEF2 SPEG SPINK1 SPRR1B SPRY1 SPSB4 SPTLC3 SRGAP1
ST3GAL4 ST8SIA6 STARD13 STAT1 STAT2 STC2 STEAP1 STIM1 STK32A STMN1 STN1 STOM STON2 STRA6 STRIP2 STX1A STX2 SULT2B1 SULT4A1 SUSD2 SV2C SYCP2L SYN2 SYNE1 SYT5
SYT7 SYTL2 SYTL5 TACC3 TAGLN2 TAP1 TBC1D1 TBC1D16 TBC1D9 TBX3 TCF7 TCHH TDRD1 TDRD5 TDRP TENM2 TENM3 TEX15 TEX36 TGFA TGFB1 TGM2 TGM5 THEM5 TIA1
TIGAR TIMP3 TINAGL1 TLCD4 TMED3 TMEM123 TMEM132B TMEM150C TMEM158 TMEM213 TMEM266 TMEM45A TMEM54 TMEM59L TMEM86A TMPRSS2 TMPRSS4 TMPRSS6 TMSB10 TMSB4X TNFRSF11B TNFRSF19 TNFRSF21 TNFSF8 TNIK
TNIP3 TNR TOGARAM2 TOP2A TOR3A TOX2 TP53INP1 TP53INP2 TP63 TP73 TPH1 TPM1 TPM2 TPRG1 TPX2 TREX2 TRIM24 TRIM25 TRIM29 TRIM35 TRO TRPC6 TRPV3 TRPV6 TSC22D1
TSHZ2 TSPAN1 TSPAN13 TSPAN18 TSPAN3 TSPAN9 TTBK2 TTC36 TTC6 TTC9 TTK TTLL6 TTLL7 TTYH3 TUBA1A TUBA8 TUBB3 TUBB4A TUBG1 TWNK TXN UBALD2 UBE2C UBE2Q2 UCHL1
UCMA UHRF1 UNC119B UPK2 UPK3A UQCR10 USP18 USP53 VAV3 VCAN VGLL3 VILL VIM VIT VMP1 VSNL1 VWA2 VWF WASF3 WDFY1 WDFY3 WFDC2 WIF1 WLS WNK4
WNT10A WNT11 WNT4 WNT5A XAF1 XK XRCC5 YPEL4 ZBTB8A ZFP57 ZMAT3 ZNF185 ZNF365 ZNF385A ZNF664 ZNF703 ZSCAN18

Decreased expression (951):
PDGFRA, ECHDC3, SLC28A3, MNMIP1, TGFB3, ATP2B1, TRAF6, FADS3, RAB30, LRRC32, MAML2, GARRE1, C10orf90, KCND2, ASRGL1, BCL7C, TNF, MC5R, MPRIP, FADS2, WDR72, MYO6, PRDM11, INTS6, SLC19A2,
ICAM1, MAT2A, SIMC1, RNF19B, ZBTB16, BAIAP2, PDE9A, RPL10A, G0S2, FOXO3, CA2, SLTM, SYBU, CEBPA, CX3CL1, ESM1, NFKB2, BRD2, EXOC3L4, TRPS1, ARHGAP9, MOB3B, PDLIM3, WWTR1, MAGI3,
SOX6, TNFAIP2, SLC16A2, DACH1, TRAK1, ARL13B, CD81, ZBTB35, TP53, GGT5, MDM4, TSPAN8, IPO7, ITGB8, ITGB6, THRB, IL17C, KCNK5, CD44, CLU, EPCAM, ARHGEF17, NPEPPS, TRA2B, MSANTD2,
NPAS2, RNF125, OSGIN2, AGTPBP1, ALDH1A3, ARHGEF6, CD47, TENT5B, SKIL, ZDHHC14, KRT8, FAM193B, RAP2C, OXTR, KLF10, TNFSF13, JMJD4, CCDC141, OSBPL1A, SNPH, AGT, PDGFC, LGR6, DUSP14, BACH2,
SYNCRIP, SLC16A7, PTTG1IP, JUNB, RFTN1, NFKBIA, NAALADL2, CCDC15, COQ10B, HAPLN3, TIMP2, RPS4X, TPPP, EEF2, ACVRL1, GRIP1, DUSP6, HEY1, PLEKHH2, MAPKAPK3, SPON1, REL, CRACR2B, DEPDC7, PLEKHM2,
ANGPT1, TAF4B, NASP, FADS1, TFRC, MRTFB, DACT2, C1QTNF5, CAPN12, FCGBP, RBM39, ANGPTL4, TXNIP, PKP2, BCAM, FLNC, DNAJB13, ANPEP, EPHX1, ARHGAP27, TNK2, ITGA2, PALM2AKAP2, LTF, TJP3,
IFNGR1, SCARA5, LBP, GALNT15, RPL17, IST1, RGS9, NTN1, EIF3J, EPB41L4A, PITPNC1, SWAP70, KLHL25, IRX1, TMEM61, MARCHF3, SMOC1, PYGM, KLF7, SRSF7, WSB1, LTBP1, HEY2, TMC5, PLEKHB1,
MFHAS1, ST14, STK40, FTL, BEND5, SMG8, NEDD9, SLC22A4, UNC5CL, TET1, LAMA3, CYTIP, PSME4, TGFB2, RAP1B, HMOX1, XDH, SCML4, NUCLEOLIN, NUDT4, KSR1, TESK1, PFKP, KLF9, GARNL3,
FOSL2, G3BP1, GPC6, MUC1, LMNA, TMTC1, RANBP17, SYNE4, PROCA1, TRIB2, ARL4D, NR4A1, CPSF4L, GCH1, IFIT2, NUFIP2, EIF3A, NOTCH1, PLXNB1, PLEKHF1, SQSTM1, LGALS4, LYN, SLC5A3, CLK1,
TOB2, MMD, CCK, FLVCR1, RPL14, COPS3, CELF2, METAP1D, CHKA, PRELP, EGR3, SPART, TCF7L2, ITGB3, ZSWIM6, CARMIL2, IVNS1ABP, RUNX2, TRPT1, MAP2, NFAT5, SFRP2, ALOXE3, SERTAD1, FAM53B,
FMN1, NEDD4, CDK6, PLK3, SERINC3, LDLRAD4, GLS, CLTA, SLC5A1, SCO2, ADAMTS15, PTP4A1, IRF2BP2, RPS2, USP2, IGFBP5, ATF3, RPL6, B4GALNT3, ECH1, PPP4R3A, SPNS3, BNIP5, ISOC1, CAMK2D,
TLR4, CHST1, ERO1A, PKIB, DOCK9, PHYKPL, BRWD1, SHROOM3, LPCAT1, KLK11, PTPN18, IGFALS, STAB2, RBBP6, BTG2, KCNN4, IRS2, RPL7A, EFNA5, ARHGAP5, CDV3, PGM2L1, NAP1L1, NR1D1, BBOX1,
FES, BMAL1, KRT18, ATP10B, COQ8A, MDC1, RAMP1, RHOJ, IGF1R, IER2, COL9A1, TC2N, THBS1, MAPKBP1, OSGIN1, MYC, ELF3, TNFAIP3, SLC27A1, NUMB, SMPDL3A, NOS1AP, GFRA3, NSMF, SOWAHB,
MGAT2, MFGE8, BANK1, ITPR2, FYB2, HSPA1A, FAXDC2, CELSR2, APP, EHBP1, PLB1, LPL, CSRP1, WNT9B, CD14, CHRNB1, SON, PRKG1, IFI30, CD247, TRAM2, TUBB6, SLITRK4, SNCG, SIRT1,
CCL17, SLC22A23, DBI, TRIM46, RPS14, PPP1R15A, SH3BP5, ARRDC4, DIXDC1, EGFR, ITPKC, SPP1, PRKCI, FSTL3, FOXO1, TCEAL1, GNL3, SATB1, PLPP3, SLC43A2, ARMCX6, NDFIP2, DENND2B, SHISA7, KRT19,
C11orf96, EIF2A, PHLDA1, STEAP4, IL23A, PXDN, ARHGAP6, ARFGEF2, EHD3, SLC5A8, ENPP3, TUBA1C, SRSF3, ADGRL3, RSBN1, SLC34A2, C1orf115, RND1, RPL10, ARMCX4, PLD2, RNF144B, TAT, LRG1, MCL1,
PLAGL1, CGNL1, PABPC1, OR2K2, IMPA2, ZFP36L2, ACACA, PPP1CB, BARX2, DNAH9, SLC22A5, MGLL, CALM1, CEBPB, CCDC9, STOX2, DICER1, CRYBG1, FXYD3, SLC25A3, LIF, RHBDF2, JADE1, CCRL2, TNS3,
DAPK1, FAM234B, PRKAA2, GPHN, TPRN, IER5, PPM1H, CLASP2, DNMBP, RHBDF1, SNTG2, RASSF4, ADCY5, LALBA, DOCK8, PLXDC2, EPHA2, PLSCR4, EIF5, RPL3, TBKBP1, SCNN1B, RFTN2, RASAL1, RPS3,
LRRC75B, RAP1GAP2, CDC42EP3, GFRA2, FLRT3, CYP24A1, MDGA2, NBEA, LPAR1, PER1, HSPA8, PTX3, LYPD3, SOX5, EEA1, IKZF1, UCP2, PTGES, TRIM7, FRMD6, DCXR, ARF6, NFKBIZ, WNT5B, IRX3,
NTNG1, CREB3L1, CLTC, CSF3, DAB2, TRIM14, NR3C1, PDE7B, ACSL1, TBCC, KCNH8, MSL2, ERRFI1, NFIX, BTN1A1, RASL12, SLMAP, FOXS1, RPL26, ACAN, PRKCA, ARHGAP21, CTDSPL, SYNPO, SOX9,
EIF4B, GULP1, PIM3, PAG1, SLC2A1, TXNDC16, RAB1A, PKD1L3, RAPGEF5, DCLK1, JUND, WWC1, PLAG1, IL15RA, HIPK3, SFPQ, ZNF496, FAM110C, IER3, ADAMTS13, CCT4, VPS37B, TACR3, ARRB1, PDLIM1,
ZFP36L1, STARD8, PRR5L, MAFF, DUSP1, IKZF2, WTIP, KDM6B, TRIM47, ACTG1, COL16A1, KITLG, ADCY6, GABRG3, ACADM, MELTF, MAFK, CXCL16, CCN1, TBC1D4, HNRNPH1, SLC45A3, HLA-DOA, CHD9, KIT,
ATXN7, GLRA1, RNASEL, HBEGF, ERBIN, ITM2B, TSC22D3, CLMN, RAI14, TSR1, FAR1, ARHGEF10L, LIPA, EGR1, CD36, FOLR1, TFAP2C, PIEZO1, ZFP36, STK39, MAP2K3, FBXO32, CIMIP2B, DDX3X, PLET1,
EFHD2, CKMT1B, TSPAN33, AQP1, EPAS1, LCN2, SULF2, SHROOM1, GAB1, LRRC58, PGM5, RPS9, MME, MLXIP, SHANK2, HOMER1, C1orf226, EDN1, MTSS2, RNPEP, EFCAB3, BTN2A2, PPP1R12B, TAS2R60, AHNAK,
FAM13B, PRKCD, LPGAT1, EEF1A1, CSRNP1, CHI3L1, GAB2, ZCCHC14, CPEB4, RAB4A, CAVIN2, C5orf52, FGD6, PLA2G4B, DOCK3, SNTA1, LTBP3, TP53BP2, TENT5A, PPL, TOP1, ETF1, MAOB, FADD, AFDN,
ARHGEF10, TLR5, AMIGO2, TTPA, NPM1, SELENOP, ATRNL1, DNAJB1, RSPO1, TMEM35A, DDX21, FOSB, NAV3, TAF7, SPNS2, GADD45B, RPS6KA5, MYO18A, FTSJ3, KIFC3, CCN5, RPL13, ANO1, MUC20, ELF5,
EXTL1, KLHL21, NFKB1, ACKR3, PSAP, GM2A, TM4SF1, ANTXRL, GID4, EGR2, TRPM6, TUBB2A, RPS6, PRCP, CLIC6, LURAP1L, HHIPL2, AMTN, ARHGAP26, FRAT2, ITSN1, VLDLR, DDX5, TANK, BCL9L,
MAST4, MGST1, PCF11, RPL29, KLF5, RHPN2, DDX43, PTAFR, NEDD4L, PTPRZ1, ADAMTS10, CDHR1, FOSL1, RPS23, CSN2, TNC, BIRC2, NHS, JDP2, HSPA5, UBE2J1, KIF5A, ACAP2, JUN, NFATC2,
GPRASP2, C21orf58, RACK1, CRY1, CSMD3, RALB, FOXN3, NLE1, NSA2, BOC, COL4A6, PPP2R3A, GGNBP2, SDC4, PARD3, CORO2A, MAFB, TMTC2, PARD6B, MTCL1, TANC2, CDK14, IFRD1, ST6GALNAC6, PPP2R5A,
SPRY2, RHOU, HES1, NRBP2, CREB5, ARL4A, NQO1, MUC15, CDKN1A, HEXB, DEPTOR, DNAJB9, HSP90AA1, RASGEF1C, PNPLA2, CCNL1, FOXI1, TIAM2, RB1, RANBP2, SLC1A1, LYSMD3, DAPP1, CYRIA, RAB7B,
CSMD1, CTSH, HEYL, KCNK1, LMO2, SPAG9, RNF39, WDFY2, MED13, IRX2, EVA1B, MID2, ABTB3, RHOV, HLF, SRSF5, SLC22A3, CRACDL, FKBP5, TLE4, NCALD, SLC39A14, SGK1, NUS1, CTSL,
RPL23A, HS3ST1, ZNF629, CIDEA, FAM13A, FERMT2, TMEM252, USP43, CCNL2, FOS, NPAS3, PALD1, CAMK2A, CHRDL2, PAPLN, ADAMTS12, GAS6, CCDC82, LDB3, PARVA, SF3B1, MEX3C, WEE1, PLCE1, LPIN1,
IL1RAP, CCDC88B, PBX1, COL4A5, CLCF1, STAT3, VCL, PSD, ALDOC, ERBB4, SMG1, SLC25A25, OGFRL1, STC1, PDXK, MFRP, CHCHD7, LRRC36, FHOD3, DHX33, EDNRA, PTPRK, MYO1D, EPS8L2, ARRDC2,
BAZ1A, NFIB, SORBS2, PLSCR2, TRIB1, ARID4A, PLIN2, RNF149, RPL12, CSN1S1, CRYBG3, RORA, FHAD1, BCL2, PEAK1, FBXO30, GLIPR2, DPYD, WNT8B, SOX10, C3orf80, TAF1D, ESYT2, PRRG4, SNX18,
PANK3, NCF2, SLC13A2, PPP1R2, TAOK1, RBPJL, HS6ST1, KLF6, ACTB, GOLPH3, CITED2, ANXA9, ENTPD1, TANC1, NOP53, RNF43, IRS1, RPS7, ATP6V1B1, PDE4B, PLD6, CLPS, SIDT1, PITRM1, PRPF39,
SLC1A4, TNFRSF11A, HEXIM1, TIPARP, GMNN, SRGAP3, TAC1, CCDC85B, BPIFB1, RPS27A, DUSP5, TRA2A, CMYA5, GNG7, GNE, TTC28, ATRX, GPM6B, TPBGL, SRSF2, ITPKB, PMP22, CD55, DGKZ, PET117,
SLC35E4, GPBP1, SASH1, NFKBIE, SIK1, ARHGAP44, USP16, PDK4, TOB1, CP, ZC3H12A, EGLN3, VDR, HEBP1, THSD4, PIK3R1, MAP3K1, TGFBR1, BACE2, ITPRID1, FOXL1, CEBPD, CASKIN1, UCP3, MUC4,
ALPL, PELI2, EIF3E, TCIM, ESYT3, CXCR4, CYLD, NYNRIN, NFKBID, MOCS2, RAC3, ITGA8, KLHDC7A, UBTD2, ABCC3, HIVEP3, ARHGEF40, LAS1L, CEL, OTUD1, EHF, USE1, PPP2CA, MYLIP, EIF4A1,
ATF4

Set: GSE232631_4_v_1_brca2_mouse
mammary epithelium luminal progenitors wildtype bio rep strain mmtvcre brca2(fl/fl) trp53(fl/+) (lp) wt vs mammary epithelium mature luminal cells mmtvcre/brca2/trp53 knockdown bio rep strain mmtvcre brca2(fl/fl) trp53(fl/+) (ml) brca2ko (RummaGEO, )
Study: GSE232631
Link: https://rummageo.com/term-search?q=GSE232631
